Set: ERBB3 KNOCKOUT MOUSE GSE32129 SAMPLE 2056
Species: Mus musculus
Database: KEA3, kinase perturbations GEO library
Content: genes that change after a single kinase is perturbed (GEO study)

Genes (423):
1500002F19Rik, Lypd8l, Mab21l4, 2310057J18Rik, 2610034B04Rik, Pclaf, Bkgd, Tex52, Cstdc2, Aass, Abcg2, Acat2, Acss1, Adamts15, Adgrg3, Afap1l1, Aldh1a3, Aldoc, Alkal2, Angpt1, Anln, Anxa8, Apod, Apol9b, Aqp5,
Arhgap11a, Arhgap8, Asf1b, Aspm, Atad2, Atp6v1b1, Atp6v1c2, AU021092, Aurka, Aurkb, AW112010, BC005685, BC023105, Bche, Birc5, Bmyc, Brca1, Bricd5, Brip1, Btn1a1, Bub1, Bub1b, Cip2a, Ca6, Casp12,
Casp7, Cbr2, Ccl9, Ccna2, Ccnb1, Ccnb2, Ccne2, Ccnf, Cd1d1, Cd36, Cdc23, Cdc25c, Cdc45, Cdc6, Cdca2, Cdca3, Cdca5, Cdca8, Cdk1, Cdr2, Ceacam10, Cenpa, Cenpe, Cenpf, Cenph,
Cenpi, Cenpk, Cenpn, Cenpp, Cep55, Chek1, Chek2, Chsy1, Ckap2l, Clca2, Cmc2, Cmpk2, Cnmd, Cnp, Col9a1, Comp, Crip2, Csn1s1, Csn1s2a, Csn1s2b, Csn2, Csn3, Cxcr4, Cyb5a,
Cyp51, D17H6S56E-5, Mydgf, Ddx60, Depdc1a, Dhcr24, Dhfr, Dhx58, Diaph3, Dlgap5, Dll1, Dna2, Dtl, Dtx3l, Dusp6, E2f8, Ect2, Edil3, Egln3, Eif2ak2, Elf5, Elmo1, Enpp3, Mela, Esco2,
Etv1, Etv5, Exo1, Eya2, Fah, Fam111a, Fam20a, Fancb, Fbxo5, Fgfrl1, Fignl1, Fkbp14, Flvcr2, Folr1, Foxi1, Fxyd5, Gabrp, Gas2l3, Gbp11, Gbp2, Gbp3, Gbp4, Gbp7, Gbp8, Gen1,
Gins1, Glycam1, Gm12250, Iigp1c, Gm5424, Gm5617, Gpd1, Gpm6b, Gpsm2, Gstk1, Gstm7, Gzmd, H1f1, H1f5, H2-Q5, H2-T22, H2ac15, H2ac21, H2ac4, H2bc14, H2bc7, H3c10, H3c11, H3c2, H3c3,
H3c6, H4c11, H4c3, H4c4, H4c6, Hcn1, Hells, Herc6, Hey1, Hhipl2, H2ac23, H2bc23, H4c18, H3c14, Hmgn5, Hmmr, Ifit3b, Idh1, Idi1, Ifi27, Ifi44, Ifi47, Ifit1, Ifit2, Ifit3,
Ifitm3, Igfals, Igfbp5, Iigp1b, Il1rl2, Insig1, Iqgap2, Iqgap3, Irf1, Irf7, Irf9, Irgm1, Irgm2, Itgb3, Itprid1, Kank4, Kcnk5, Kcnn4, Kif11, Kif14, Kif15, Kif18a, Kif20b, Kif22, Kif23,
Kif2c, Kit, Kitl, Klk10, Knl1, Knstrn, Kntc1, Lalba, Large2, Lbp, Lcp1, Ldhb, Ldhd, Lgals3bp, Lgals9, Lgi4, Lncenc1, Lipa, Lix1l, Loxl3, Lrrc26, Lsm3, Ly6a, Mad2l1, Mastl,
Matn2, Mcm2, Mcm3, Mcm4, Mcm5, Mcm6, Melk, Mfge8, Mfsd2a, Mgll, Mia, Mis18a, Mis18bp1, Mki67, Mms22l, Mpeg1, Msrb1, Muc15, Mx1, Mx2, Ncapd2, Ncapg, Ncapg2, Ncaph, Neil3,
Nek2, Neto2, Noxo1, Npnt, Ca2, Nr4a1, Nrarp, Nrg2, Nrp1, Nt5dc2, Nuf2, Nusap1, Oas1a, Oasl2, Obp2a, Ociad2, Ogfrl1, Oxtr, P3h2, Papln, Parp12, Pbk, Pcx, Pde2a, Pde7b,
Pde9a, Pdlim1, Pdzrn3, Pglyrp1, Pgp, Pik3r3, Pimreg, Plek2, Plekhs1, Plk1, Pmvk, Pola1, Pole, Pole2, Ppic, Pradc1, Prc1, Prdx4, Prim1, Prim2, Pros1, Prr11, Prr5, Psat1, Psmb8,
Pxmp4, Racgap1, Rad51, Ramp3, Rb1, Rbp1, Rbp7, Rflnb, Rgs2, Rhoj, Rhox4e, Rhpn2, Rny3, Rrm1, Rrm2, Rsad2, Rtp4, Scgb2b27, Sectm1a, Sema3b, Sfrp1, Sgo1, Sgo2a, Shcbp1, Shmt1,
Ska3, Slc25a10, Slc28a3, Slc29a1, Slc2a6, Slc34a2, Slc43a2, Slc46a1, Slc5a9, Slc6a14, Slc7a7, Slfn8, Smc2, Snora52, Snord1b, Snord33, Snord35a, Snord49b, Spag5, Spc25, Spink8, Spsb4, Srebf1, St6galnac4, Stac2,
Stard4, Stat1, Stil, Sult1a1, Suv39h1, Sympk, Tacc3, Tap1, Tcf19, Tcp10a, Tgfb3, Tgtp1, Them5, Tk1, Tm7sf2, Tmem229b, Tmem54, Tmem97, Tnc, Tnfaip2, Tnfaip8, Tnfrsf21, Tnfsf10, Top2a, Tpx2,
Trib2, Trim14, Trim30a, Trip13, Trmt13, Trpm3, Tspan1, Tspan13, Tspan15, Ttk, Tuba1a, Tubb2a, Ube2c, Ube2l6, Ugt8a, Uhrf1, Usp18, Vasn, Vdr, Wdhd1, Wfdc18, Xaf1, Zbp1, Zwilch
